Organism: Homo sapiens
Source: Enrichr library Proteomics Drug Atlas 2023
Set type: proteins whose abundance changes after treatment with a compound
Resource: https://www.nature.com/articles/s41587-022-01539-0

Up-regulated or higher (144):
GALNS TAGLN VKORC1 NPDC1 PRR11 ZNF185 STX2 CCDC158 HDGF SUGCT PPP1R14B PLEK FN1 TIMP3 HPSE CAV2 CPN1 GLUL HACD2 HIPK3 SCARB1 TSPAN3 CORO1C PRG4 GALNT14
PCBD1 CPVL TTN ANXA2 CTNNB1 PTPRF DYSF GGT7 THBS1 CHRD SYTL1 CLTA RAB1B CRELD2 DPP7 NDFIP2 PTPRS BCL7C RPL23 IGFN1 MEGF8 GPAA1 PRMT8 DOCK11 PECR
MYO1G KDELR2 BTBD3 STMN1 SEC61A1 CPNE7 CDK6 BCLAF1 PNKP SLC25A21 PNPLA6 MLEC PSME1 PLXNB1 SH3BGRL2 SLC44A2 F2 TMEM59 CCN2 TNPO2 MARCKSL1 TP53 BHLHA15 APOE ITM2C
TUBAL3 PRKAR1A RCN1 F5 NOC2L LPCAT3 AXL PPIE DGAT1 QTRT1 GSTO2 SLC6A8 NDFIP1 APEH C1QTNF3 ALG6 EPHX1 TRAM1 GDA STMN2 FGA FAM199X MYDGF SPCS2 CLTB
ALDH1A1 HSPH1 BCL2L12 CD81 F13A1 MBOAT7 S100A5 NUCKS1 ZDHHC2 TMEM106C NECTIN3 TGM2 IGFBP3 CAMK1 FKBP9 CNPY3 PDIA6 INHBA RPLP0 AOC1 TSPAN4 CHMP3 ARHGEF37 VTN SLC75A1
CDC37 FBXL16 GPN3 RNASE4 ZDHHC20 CHMP5 GLB1L2 SLC35B2 B3GALNT2 LAMP1 EIF1AY TCOF1 FTL COL14A1 ITFG2 MAN2B2 ICAM5 BAHCC1 TMUB1

Down-regulated or lower (146):
AEN, AMD1, AMOTL2, APEX2, APPBP2, ARHGAP11A, AURKA, CCDC137, CCDC59, CCNA2, CDC20, CDC25B, CDC6, CDCA7, CDT1, CENPF, CEP95, CHTOP, COQ10B, CRIPT, CYP24A1, DDX56, DEPDC7, DERPC, DNAJC15,
DUSP4, DUSP5, DUSP6, E2F7, ELF3, ESCO2, ETV3, FAM110A, FAM53C, FAT1, FBXL3, FEM1A, FOXO3, FYTTD1, G2E3, GGNBP2, GPBP1, HNRNPA1, HSF2, IPPK, JAG1, JARID2, KDM4B, KDM5B, KIAA0586,
KIF18B, KLF5, KLHDC2, KLHL11, KLHL26, KMT5A, MCM10, MEX3A, MKNK2, MKS1, MLPH, MMADHC, MSX1, MT2A, MYNN, NET1, NFE2L2, NOP53, NR1D1, NSA2, OBI1, ODC1, PHF13, PHLDA1, PIMREG,
PJA2, POLDIP3, PPP1R15B, PPRC1, PRELID3B, PRSS8, QKI, RBIS, RBM23, RESF1, REST, RIOK2, RNF145, RNF216, RPF1, RPS19BP1, RRP36, RTN4R, SEMA6B, SESN2, SGO2, SHQ1, SMIM12, SOCS6, SOX13,
SOX4, SOX9, SPOP, SPOPL, STC2, STK17A, SURF6, TCF12, TGIF1, THAP1, TIGD5, TIMM17A, TIMM23, TMEM242, TNFRSF12A, TNS4, TOB1, TPGS1, TRIB1, TRIM44, TRPC4AP, TULP3, VWA1, WEE1, WSB1,
ZCCHC9, ZFAND5, ZFAND6, ZFP36L1, ZFP36L2, ZIC2, ZNF12, ZNF121, ZNF264, ZNF275, ZNF286A, ZNF417, ZNF436, ZNF518A, ZNF543, ZNF561, ZNF584, ZNF627, ZNF721, ZNF724, ZNF770

Set: AZD-5438
